Organism: Mus musculus
Source: Enrichr library RNAseq Automatic GEO Signatures Mouse
Set type: genes differentially expressed between conditions of a GEO RNA-seq study

Up-regulated or higher (250):
Cdc42se1, Esrra, Krt17, Wdr38, Serpina3k, Rplp1, Hagh, Tubb5, Tm4sf1, Urb2, Eif5a, Tubb2a, Rpl23a-ps3, Arpc5, Ier3ip1, Gm9625, Atp6v0a2, Smu1, Gm14730, Rplp0, Tpm2, Clns1a, Kdm5b, Prmt2, Abhd17a,
C9orf72, Ppm1a, Txn2, Id1, Chmp6, Apoa2, Polr3h, Gm12070, Gm12481, Hyal2, Rhob, Rpl14-ps1, Srf, Perp, Nfs1, RP23-145I16.3, Grtp1, Gm13169, Smox, Ube2g2, Yipf2, Pwwp4b, Nipal1, Tubb6, Hspbap1,
Gm15793, Dusp12, Tomm5, Nme1, Rps27, Ttr, Gm2606, Srsf7, Gm7935, Tuba1a, Gm15500, Cdk9, Gpr108, Gm9755, Eif4a-ps4, Atp5f1e, Nr2f6, Eif2b2, Polr3e, Apoh, Rnf19b, Ptges3l, Snhg16, Arpc1b, Ptpn5,
Gm45140, Tprg1l, Fhl2, Cldn4, Ddit4, Apoc3, Pwp1, Mapkapk3, Ercc3, Fbxw8, Mob3a, Npy, Gm6807, Gm28635, Rps15a-ps5, Stbd1, Ldha, Gm43552, Tes, Gm7666, Cldn3, Eif2b5, Cd44, Hmgcl, Rtcb,
Slc35e4, Tmsb4x, Plin2, Gm8362, Rpl8, Rps2, Trappc4, Thbs1, Mafk, Rps25-ps1, Tbc1d9, S100a6, Fam185a, Rpl37, Uqcrq, Cox5a, Ankrd50, Unc50, Imp3, Pdf, Qtrt1, Pdcl, Gm20479, Psenen-ps, Rpsa-ps1,
Rpl15-ps2, Dvl1, Ddx39a, Rps16-ps2, RP23-218K15.5, Sft2d1, Mfn2, Slc35a4, Imp4, Ndufs7, Sms, Gm15429, Gm45208, Uox, Gm13864, Fst, Sh3bp2, Tubb2b, Cdk2ap1rt, Gfus, Rpl17-ps10, Klhl21, Pdcd6, Gm15501, Eif2b3,
Prmt1, Ndrg1, Vcan, Ajuba, 4930555G01Rik, Pwp2, Actg1, Ncln, Plpp2, Cyc1, Ndrg4, Ca3, Elovl1, Mex3c, Uba52, Ndufa13, Pepd, GM20390, Tuba4a, Ndufa2, Rras, Eaf1, Carhsp1, H2-T13, Borcs6,
Gm20547, 1110002E22Rik, Chmp4b, Rps6, Ccn2, Tfrc, Elp1, Tuba1c, Atp5f1a, Cd151, Wdr77, Alg9, Wdr3, Kcnj14, Mex3d, Trabd, Mapkap1, Ttyh2, Polr2l, Mpi, Rpl27a, Myl6, Yif1a, Pus1, Slc1a4,
Ifi30, Rpusd4, Gm43191, Gm10073, Rpl17-ps5, Rpl27, Tubb4b, Ppif, Polr1b, Rabac1, Gm7536, Angptl4, Fez2, Cdk5rap1, Arl4c, Mettl13, Lmbr1l, Gm10476, Tomm40, Spring1, Slc38a7, Erh, GM20671, Ciao2b, Gm7008,
Hk1, Mrpl17, Rpl36a, Gabarapl2, Gm13981, Rabif, 2510039O18Rik, Tor4a, Gm10443, Fbxw9, Chchd4, Pdlim5, Timm13, H2bc4, Gtpbp6, Gm8752, Tmed9, Pxdc1, Slc25a5, Anxa2, Zswim4, Slc39a3, Ppp2r1b, Sec61g, Cotl1

Down-regulated or lower (250):
1700025G04Rik, Aadat, Abcb4, Acmsd, Adh1, AI182371, Aldh1a1, Alms1, Aloxe3, Ank3, Ankrd44, Aox3, Apcs, Hap1, Apon, Arhgef16, Arhgef17, Arid4a, Arrb1, Atad2, Atad5, Baz1b, Bdh1, Bglap3, Bicc1,
Bmp4, Brca2, C1rl, C3, C6, Caps2, Cpb2, Cbfa2t2-ps1, Cbx2, Ccne1, Ccne2, Ccnf, Cdk2, Cdkn1a, Cdo1, Cdr2l, Cecr2, Cenpe, Cep162, Cep250, Cfh, Chaf1b, Clspn, Cntrl, Cox5b-ps,
Cp, Cpn2, Cps1, Csrp2, Ctdspl, Cyp4v3, Dek, Depp1, Deptor, Dhrs3, Dlc1, Crp, Dna2, Dnajc9, Donson, Dpp4, Dsg1c, Dut, E2f1, E2f7, E2f8, Ect2, Eea1, Ezh2, Fam111a,
Fbxo5, Fga, Fgb, Fgfr2, Fgg, Fgl1, Fmo2, Ftcd, Gask1b, Gcgr, Gclc, Gjb1, Gjb2, Gli3, Gm10335, GM10800, GM11518, Gm13237, Gm13378, Gm14387, Gm15387, Gm17131, Gm17132, Gm20474, Gm20708,
GM21897, GM21962, Gm37102, Gm42669, Gm42785, Gm42927, Gm43540, GM43796, Gm4459, Gm45038, Gm7694, Gm8750, Gm9396, Gpt2, Grb14, Gsta3, Gsta4, Gvin1, Habp2, Hat1, Hells, Hexd, HIST1H2AP, Hmgcs2, Hmmr,
Hp, Hsd17b13, Hsp90b1, Icam1, Ifi204, Ifi206, Igfbp4, Iigp1, Rif1, Itga4, Itih2, Kansl2-ps, Kcnq3, Kitl, Klhdc7a, Kng2, Kynu, Larp7, Lbr, Lig1, Lonrf3, Lrg1, Lrrc8b, Maf, Mat1a,
Mcm3, Mcm6, Meaf6, Mis18bp1, Mki67, Mlxipl, Mmp17, Mpeg1, Mrgprc2-ps, Msantd3, Muc6, Myb, Myh10, Mylk, Myo5c, Nasp, Nat8f2, Nav2, Nfe2l2, Nfib, Nopchap1, Nrp2, Nsd2, Onecut1, Pagr1b,
Palmd, Pclaf, Pcna, Pdia4, Pds5b, Pdzrn3, Pidd1, Pim1, Plekha7, Plxna3, Prkn, Prox1, Pxmp4, Qprt, Racgap1, Rad51c, Rbis, Rbl1, Resf1, Rev3l, Rnf168, Rpa1, Rrm1, Rtp3, Saa4,
Sec14l4, Selenop, Sema4d, Septin8, Serpina10, Serpina7, Sftpd, Shfl, Slbp, Slc17a2, Slc25a23, Slc35d1, Slc6a17, Slf2, Slfn9, Smarca2, Sntb1, Sorbs3, Sprr1b, Srek1, Steap2, Steap4, Stmn1, Stra6l, Tasor,
Tcf19, Tgm1, Tgtp1, Timd2, Tmem72, Tmpo, Tnfaip2, Top2a, Trim24, Ttpa, Tyms, Ugt1a6b, Ugt2b35, Ugt2b36, Ugt2b5, Usp37, Usp49, Ust, Vnn3, Wdhd1, Wdr76, Wee1, Xntrpc, Zbed6, Zfp488

Gene set: Aloxe3 Overexpression Primary Hepatocyte GSE116516 1
Study: GSE116516
